# CPC005 A375 24H-indirubin-3-oxime-10.0

Organism: Homo sapiens
Source: Enrichr library LINCS L1000 Chem Pert
Set type: genes differentially expressed after treatment with a drug or compound
Resource: https://clue.io/

Up-regulated or higher (93):
ABHD2 ACTL7A ADAMTS7 ADCY2 AFF1 AKR1C1 AKT1 ANP32A ASRGL1 BBLN BNC2 BTF3P11 C2CD5 C5 CALU CBLL1 CCDC144A CCDC15 CCL25 CDC40 CDH3 CDHR1 CDKN2D CEP76 CEP85
CMAS COL8A2 CPA4 CROCC CYLD CYP2W1 DAZAP2 DCAF10 DENND2D DHX9 DKC1 DOCK9 DRD2 DYNC1LI2 DYNC2LI1 ECPAS EDA EHD1 EPN2 EPOR ERLIN1 EZH1 FAM13B FBXO9 FRZB
FZD9 GDI2 GOSR2 GPD2 GRID2 HHLA1 HNF4G HSD17B11 ID2 IDH2 IGSF3 JADE2 KIAA0319L KLHL26 LIMCH1 LMX1B MAB21L1 MAGOHB MAIP1 MNAT1 MRM2 MTCL1 NRP1 PCLAF PKLR
PLS1 POLD4 PPP2R5A PRKAG2 PTK2B PTMA RBM15B RPA2 SIGLEC8 SLC27A3 SNCA SPEN SPICE1 TALDO1 TANC2 TCERG1 THAP11 ZNF10

Down-regulated or lower (95):
CD69 COPZ1 CES3 EIF2B3 CACTIN NOX1 KALRN GRN FMO5 PIGB CEACAM5 PMPCA COPZ2 CAPNS1 BCL7A WASF3 AFM GTF2A1 KCNA6 CCHCR1 COL16A1 HGF POP4 PRUNE1 FDFT1
ALPL DUSP3 PCM1 AURKA CNTLN IFNGR1 DAXX KIFBP DNAI2 ATP8B4 ADGRL2 COL4A6 GHR PNLIPRP2 C2orf72 CAPZA2 CAMK2B ADK LSR NTRK2 ADAM17 ATP2B1 ASMTL ADRB2 CACNB1
ACTB MYL9 COL11A1 OGFOD1 GPATCH3 CAPN9 PUF60 STAT5B CTTN FXYD3 BABAM2 ACSBG1 RASA1 HLF CHCHD7 COL10A1 API5 RFNG TLCD3A ZNF821 SHC1 STX4 CCDC40 CLEC16A BIRC2
ATP5MJ ATP6V1D ATP2C1 APOA1 ASPH CDC16 GTF2H3 CYLD CCNA2 PHGDH ALOX5AP RADX ISL1 CEP57 CADM4 OXCT1 ASAP3 RAC2 GPD2 FSTL3
